CPC014 PC3 24H-ei-263-10.0
Homo sapiens, Enrichr library LINCS L1000 Chem Pert

Set type: genes differentially expressed after treatment with a drug or compound
Resource: https://clue.io/

Up-regulated or higher (127):
- ABCF2 (ATP binding cassette subfamily F member 2)
- ACOX1 (acyl-CoA oxidase 1)
- ADAMTS7 (ADAM metallopeptidase with thrombospondin type 1 motif 7)
- ADCYAP1 (adenylate cyclase activating polypeptide 1)
- AGK (acylglycerol kinase)
- AKIRIN2-AS1
- AKR1A1 (aldo-keto reductase family 1 member A1)
- ANKRD10 (ankyrin repeat domain 10)
- AP1G2 (adaptor related protein complex 1 subunit gamma 2)
- AP1S1 (adaptor related protein complex 1 subunit sigma 1)
- AP2S1 (adaptor related protein complex 2 subunit sigma 1)
- APMAP (adipocyte plasma membrane associated protein)
- ARHGAP26 (Rho GTPase activating protein 26)
- ARHGEF4 (Rho guanine nucleotide exchange factor 4)
- ARHGEF7 (Rho guanine nucleotide exchange factor 7)
- ARID5B (AT-rich interaction domain 5B)
- ARL2BP (ARF like GTPase 2 binding protein)
- ATAD2 (ATPase family AAA domain containing 2)
- ATXN2L (ataxin 2 like)
- BAP1 (BRCA1 associated deubiquitinase 1)
- BCL7C (BAF chromatin remodeling complex subunit BCL7C)
- BEX4 (brain expressed X-linked 4)
- C1orf116 (chromosome 1 open reading frame 116)
- CALU (calumenin)
- CAPN10 (calpain 10)
- CCKBR (cholecystokinin B receptor)
- CCL25 (C-C motif chemokine ligand 25)
- CCND2 (cyclin D2)
- CD4 (CD4 molecule)
- CDADC1 (cytidine and dCMP deaminase domain containing 1)
- CDC14B (cell division cycle 14B)
- CDC42BPA (CDC42 binding protein kinase alpha)
- CDK10 (cyclin dependent kinase 10)
- CEP57 (centrosomal protein 57)
- CERS4 (ceramide synthase 4)
- CFH (complement factor H)
- CHD8 (chromodomain helicase DNA binding protein 8)
- CHRD (chordin)
- COLQ (collagen like tail subunit of asymmetric acetylcholinesterase)
- COPS7B (COP9 signalosome subunit 7B)
- COQ8A (coenzyme Q8A)
- CSTF2T (cleavage stimulation factor subunit 2 tau variant)
- CTTN (cortactin)
- DCTD (dCMP deaminase)
- DKK3 (dickkopf Wnt signaling pathway inhibitor 3)
- DR1 (down-regulator of transcription 1)
- DYRK1B (dual specificity tyrosine phosphorylation regulated kinase 1B)
- DYRK2 (dual specificity tyrosine phosphorylation regulated kinase 2)
- ECEL1 (endothelin converting enzyme like 1)
- EDA (ectodysplasin A)
- EFCAB11 (EF-hand calcium binding domain 11)
- EHD2 (EH domain containing 2)
- EI24 (EI24 autophagy associated transmembrane protein)
- ELAVL1 (ELAV like RNA binding protein 1)
- ENPP1 (ectonucleotide pyrophosphatase/phosphodiesterase 1)
- EPB41L2 (erythrocyte membrane protein band 4.1 like 2)
- EPHA3 (EPH receptor A3)
- ERG28 (ergosterol biosynthesis 28 homolog)
- FGF13 (fibroblast growth factor 13)
- FGF6 (fibroblast growth factor 6)
- FRY (FRY microtubule binding protein)
- FSHB (follicle stimulating hormone subunit beta)
- FSHR (follicle stimulating hormone receptor)
- FZD1 (frizzled class receptor 1)
- GPR107 (G protein-coupled receptor 107)
- GPR137 (G protein-coupled receptor 137)
- GREM2 (gremlin 2, DAN family BMP antagonist)
- GUF1 (GTP binding elongation factor GUF1)
- H2BC4 (H2B clustered histone 4)
- HCCS (holocytochrome c synthase)
- HFE (homeostatic iron regulator)
- HLA-DRA (major histocompatibility complex, class II, DR alpha)
- HNRNPA3 (heterogeneous nuclear ribonucleoprotein A3)
- HTATSF1 (HIV-1 Tat specific factor 1)
- IFT74 (intraflagellar transport 74)
- IKBKB (inhibitor of nuclear factor kappa B kinase subunit beta)
- INKA2 (inka box actin regulator 2)
- ITCH (itchy E3 ubiquitin protein ligase)
- JUN (Jun proto-oncogene, AP-1 transcription factor subunit)
- KRT16 (keratin 16)
- KRT84 (keratin 84)
- KYAT3 (kynurenine aminotransferase 3)
- LDB3 (LIM domain binding 3)
- LEPR (leptin receptor)
- LINC00597 (long independently transcribed non-coding RNA 597)
- LRPAP1 (LDL receptor related protein associated protein 1)
- MAP2K2 (mitogen-activated protein kinase kinase 2)
- MEIS3P1 (Meis homeobox 3 pseudogene 1)
- MFF (mitochondrial fission factor)
- MT1G (metallothionein 1G)
- MTMR1 (myotubularin related protein 1)
- MTMR7 (myotubularin related protein 7)
- NBR1 (NBR1 autophagy cargo receptor)
- NCR3 (natural cytotoxicity triggering receptor 3)
- NR1H2 (nuclear receptor subfamily 1 group H member 2)
- ODR4 (odr-4 GPCR localization factor homolog)
- OGFOD1 (2-oxoglutarate and iron dependent oxygenase domain containing 1)
- P4HA2 (prolyl 4-hydroxylase subunit alpha 2)
- PAX8 (paired box 8)
- PKP3 (plakophilin 3)
- POLR1C (RNA polymerase I and III subunit C)
- PPFIBP2 (PPFIB scaffold protein 2)
- PPP1CC (protein phosphatase 1 catalytic subunit gamma)
- PPP6R1 (protein phosphatase 6 regulatory subunit 1)
- PRKCI (protein kinase C iota)
- PWP1 (PWP1 homolog, endonuclein)
- QKI (QKI, KH domain containing RNA binding)
- RAB3GAP2 (RAB3 GTPase activating non-catalytic protein subunit 2)
- RAD50 (RAD50 double strand break repair protein)
- RNF167 (ring finger protein 167)
- RTN3 (reticulon 3)
- SHB (SH2 domain containing adaptor protein B)
- SLC17A7 (solute carrier family 17 member 7)
- SPAG7 (sperm associated antigen 7)
- SYK (spleen associated tyrosine kinase)
- SZRD1 (SUZ RNA binding domain containing 1)
- TACR1 (tachykinin receptor 1)
- TAF1A (TATA-box binding protein associated factor, RNA polymerase I subunit A)
- TBC1D31 (TBC1 domain family member 31)
- TCAF1 (TRPM8 channel associated factor 1)
- TMEM230 (transmembrane protein 230)
- TMEM97 (transmembrane protein 97)
- TRAPPC3 (trafficking protein particle complex subunit 3)
- TRIO (trio Rho guanine nucleotide exchange factor)
- UBE2C (ubiquitin conjugating enzyme E2 C)
- UGCG (UDP-glucose ceramide glucosyltransferase)
- VAPB (VAMP associated protein B and C)

Down-regulated or lower (111):
ABI2, ADAM17, ADAM28, ADCK2, AFF1, AHNAK, AMACR, AMT, AMZ2, ARAP2, ARFGEF1, ARHGAP25, ARHGAP28, ATP6V0A2, ATP6V1D, ATRX, ATXN3, ATXN7L1, AZGP1P1, B3GALT1, BCAT1, BGN, BHLHE40, BICD2, BLNK,
BLOC1S1, BRD3OS, CABP5, CACNB2, CALR, CAPZA2, CASK, CASP7, CCDC81, CCDC85B, CCL5, CDHR1, CENPC, CEP135, CFAP410, CHD3, CLTCL1, CNOT4, CNTNAP1, COPB2, CPD, CPOX, CR2, CRISP3, CRK,
CSF2RA, CYP1A1, DAPK1, DDX19A, DEPDC5, DHRS2, DLEC1, DNAI2, DNAJB1, DNPH1, DSP, EHMT1, ELK4, EML3, EPAS1, ERG, EZR, FAM135A, FH, FKBP1A, G3BP2, GABRR2, GAPDH, GLOD4, GNAS,
H2BC8, HEBP1, HESX1, HFE, HLF, HLTF, IL21R, IL6ST, KNG1, LAMB4, LCK, LINC01565, MAPKAPK5-AS1, MTCL1, NR2E3, NUDT21, OLFML2B, OSER1, PDLIM1, PMM2, PSMC6, PVR, RBM15B, RETREG2, RFX5,
RNMT, RPL39L, RRP8, SBSPON, SPP1, TENT4A, TIMCC, TOP2A, TOX4, VCAN, ZNF451
